# GPRC5B knockdown 96h PC3

Organism: Homo sapiens
Source: Enrichr library L1000 Kinase and GPCR Perturbations
Set type: genes differentially expressed after knockdown, knockout, mutation or overexpression of the named gene
Resource: https://clue.io/

Up-regulated or higher (300):
ACOT11, ACSS3, ACVR1B, AFF3, AGRP, AHR, AIRE, ALOX15, AMBRA1, AMH, AMN, ANGEL1, ANP32CP, AP2A2, APC, ARR3, ART1, ASS1, ASTN1, ATN1, ATP5MG, ATP9A, AVIL, B3GALT4, BCL2,
BHLHE40, BMPR2, BTBD8, C22orf31, CACNG2, CADPS, CADPS2, CAMK1G, CAMK2A, CAPN9, CARD10, CBX8, CCDC170, CCDC181, CCDC69, CCL27, CCNT1, CD209, CD4, CDK13, CDK5RAP1, CFAP46, CHAT, CHRNA10, CIC,
CNBP, CNGA3, CNKSR2, CNOT4, CNOT8, CORO1A, CRIP1, CROCCP3, CROT, CRYBB1, CRYBB2, CUBN, CUL7, CYP2A7, DCAF4, DDR1-DT, DENND2D, DENND6B, DLG2, DNAH7, DNAI7, DNALI1, DOT1L, DYM, EDA,
EDC3, EDN2, EIF4G2, ELAC2, ELMO3, ELOA2, EPCIP, ESR2, ESS2, FAM149B1, FAM215A, FBXO28, FEM1C, FGF20, FGF8, FOS, FOSL2, FOXA1, FRMD4A, GAK, GID8, GNA15, GNAO1, GPATCH2, GPR12,
GPR22, GRID2, GRM1, GRM2, GRPEL1, GRTP1, GSTO1, GTPBP1, H2AX, HDAC11, HES1, HEXA-AS1, HOXC11, HPS6, HTR3B, ID2B, IFNA17, IFT27, IGFBP3, IGHA1, IL12A, INPPL1, INTS3, IVD, JMJD6,
KCNJ12, KCNV1, KCTD14, KDM7A, KIF17, KIF1C, KIR3DL3, KRT36, LAT2, LINC00260, LMTK2, LOC100131532, LOC100287483, LOC100287590, LOC100507630, LOC145678, LRRC61, MAEA, MAP1LC3C, MAP2K1, MAP2K5, MAP3K13, MASP1, MBNL3, MCCC1,
MECP2, MIA2, MICU1, MKI67, MOSPD1, MRM3, MRPL28, MRPL35, MRPL39, MRPS31, MT4, MYLIP, MYO15A, MYO16, N4BP2L2-IT2, NAA15, NAALAD2, NASP, NBR1, NELFA, NGLY1, NIPAL2, NPHP1, NR2E1, NR4A1,
NUDT13, NXPH3, OLFML1, OPRL1, OR2B6, OR7C1, OTUD3, PCDH8, PCGF1, PDX1, PEX3, PGS1, PHLDA3, PIEZO1, PIGV, PITPNM1, PLA2G10, POFUT1, POLL, PPCDC, PPIL2, PPP1R2C, PRAMEF10, PRF1, PRKCE,
PRR15L, PSG7, PSMB1, PTCD2, PTEN, PTPN11, PUF60, RAB28, RAB40A, RAB40AL, RAD51B, RANBP10, RANBP9, RBM39, RBM4, RCAN3, RDH5, REM1, RERE, RGL1, RHD, RMC1, RNF138, RNF32, RNLS,
RPA4, RPL6, RPL7, RPS14, RS1, RUVBL1, RUVBL2, S100A8, SAMD4B, SAP18, SAP30L-AS1, SBNO1, SCNN1A, SDHB, SEMA4C, SHMT1, SIRT1, SIRT5, SLC15A2, SLC16A8, SLC1A2, SLC20A2, SLC22A11, SLC24A2, SLC39A1,
SLC9A2, SLC9A3, SLC9A5, SMG8, SNHG3, SNRNP35, SNX16, SPATA1, SPATA31C2, SSRP1, SSX3, ST14, STAT2, STX18, TACR1, TAF4, TBC1D2B, TBR1, TEF, TFIP11, THNSL2, TJP3, TMOD1, TMSB4Y, TNIP2,
TRAF3IP2, TRAPPC9, TRBC2, TRIM10, TRIM23, TRIP11, TRMT9B, TSGA10, TTTY15, TTTY2, UBE3A, UBXN2B, USP10, VAV3, WASL, WNT16, XPNPEP2, XRCC3, ZC3H11A, ZFHX2, ZFP36, ZNF160, ZNF207, ZNF3, ZNF385D

Down-regulated or lower (300):
EMC1, CSNK1G3, GMNN, B4GALT7, JMJD7, ARMCX4, SLC22A17, HTR4, BORA, GNPDA1, ATP5IF1, CALY, KIAA0040, HERC1, HDLBP, EXOG, HTR7P1, ZMYM4, ZBTB7C, ACP1, SEMA4A, SKA1, FBXL5, MUS81, COA4,
PSD, NLRP1, GGA2, MINDY1, ALDH3B2, NIN, RNF7, DZIP3, SORT1, GSTP1, FAM66D, MON2, SNTA1, PVT1, TP73, LBX1, TBL1Y, KCNQ2, MYRF, SCN9A, PDLIM7, MYL10, MFSD12, NRL, TBXAS1,
SIM1, LOC100294145, BUB1, RPLP1, RFPL1S, TAS2R8, INSR, SCLY, MYCN, TNP2, LYPD1, OMP, MLL4, PRRG2, FGF23, MPPED1, KCNG1, AQP6, FAM162A, TIMM9, AVP, SEC24D, ROBO4, CAND2, ABCB8,
GDAP1L1, GOSR2, CYP2A7P1, TNFSF18, SMCHD1, KIAA0319, KHNYN, EEF2KMT, MAP3K12, MPC2, GNAI2, NUP50, SRGAP2, DNAH17, OR3A2, RNASEH2B, PRKN, CD33, SRSF5, PPP2R3B, EZH2, AQR, ANO2, ROM1, SNX6,
UNC93A, SLC52A2, BCL2L2, FAM120C, MPZL1, CLN3, H2AP, OR2J2, PFKFB2, GSTCD, LNPEP, SLIT3, NRTN, GOLGB1, KLHL1, HECW1, SLC66A3, NUP188, TBX5, IGHG1, GIT2, CORO1B, DHRS1, ITGB5, CUL4B,
CLDN14, GNB5, KIR2DS1, CCL17, LRRC3, MAFK, YIPF1, AKR1B1, INSL6, FGF7, GPR45, LRFN3, ILK, ABCC4, ARID3A, COL4A1, OTUB2, DCAF17, ZNF174, MYT1, SNTG2, RHOBTB1, BIN3, BTK, NQO2,
NXPH4, DPH5, QSER1, P3H2, RGS14, SMG6, ZBED1, PSPH, RASA1, ADAM18, PSMB6, AURKC, TCN1, ZNF764, SKIC8, ZNF287, JPH2, CENPN, PMS2P1, KRTAP2-4, CNN2, LINC03124, GHRHR, GSTM2, ABCB9,
SBF1, DSCC1, S1PR1, SLC13A4, GLI2, FRMD4B, RNF31, DYRK4, TM2D1, HTN1, ITGA4, PKD2L1, ZIC4, ITGAE, EXT2, TCEA1, TRPC7, TKFC, ZP2, OR52A1, RAD51, USP4, GLRA1, WDR44, NPPC,
RANBP17, CHPT1, MTNR1B, TMEM50A, UQCRB, GRIP1, NRIP3, RTN4, WNT3, SCRT1, DSTNP2, OR7E156P, TAF6L, PPP1R17, AGTPBP1, HEATR3, CHMP4A, CHERP, RAX, USP21, IL36G, GABRA3, PIP5K1C, TJP1, PDHA2,
TDRD1, BMP3, NOD2, NEUROD4, ZNF671, ASB1, SEMG2, ZNF771, FGF16, ATP2C1, PARK7, RWDD2A, GRK3, CLCNKB, CDC27, GBX1, F5, BCO1, JAK3, SKP1, SLC25A42, IL18BP, CCNA1, PCDHB8, LRP8,
MFF, CD180, ANAPC13, NUCB2, GABRG3, ADCY10, MAN1A2, RASA3, OAZ3, SIGLEC6, IRAK3, PLCH1, NOS1AP, GABRQ, DIO2, SLC4A7, GJA8, FUBP1, UTP14C, VPS45, TRDMT1, ARID3B, RRP9, SUPT3H, TMEFF1,
SFT2D2, SMG7-AS1, ZNF639, CCDC134, SACM1L, CENPO, SMARCAL1, DCLRE1B, TBC1D1, CORO7, TRBV10-2, XCR1, TMED10, FMO6P, C11orf21, ZNF79, TBL2, CRYBG3, POMT2, ZC4H2, H2BC13, RNF38, HSPA5, PCDHB1, ADGRD2
